Organism: Homo sapiens
Source: Harmonizome dataset CMAP Signatures of Differentially Expressed Genes for Small Molecules
Set type: small molecule perturbation
Association: gene-small molecule associations by differential expression of gene following small molecule perturbation
Measurement: gene expression by microarray

Increased expression (96):
- ACOT11 (acyl-CoA thioesterase 11)
- AKR1C2 (aldo-keto reductase family 1 member C2)
- ANXA10 (annexin A10)
- APBB1 (amyloid beta precursor protein binding family B member 1)
- AQP7 (aquaporin 7)
- ARHGEF15 (Rho guanine nucleotide exchange factor 15)
- ATP1A3 (ATPase Na+/K+ transporting subunit alpha 3)
- B9D1 (B9 domain containing 1)
- BTRC (beta-transducin repeat containing E3 ubiquitin protein ligase)
- C11orf21 (chromosome 11 open reading frame 21)
- CAMKMT (calmodulin-lysine N-methyltransferase)
- CCT6B (chaperonin containing TCP1 subunit 6B)
- CDK5R2 (cyclin dependent kinase 5 regulatory subunit 2)
- CEACAM7 (CEA cell adhesion molecule 7)
- CFAP69 (cilia and flagella associated protein 69)
- CILP (cartilage intermediate layer protein)
- CLCN7 (Cl-/H+ antiporter 7)
- CNGB3 (cyclic nucleotide gated channel subunit beta 3)
- COL9A2 (collagen type IX alpha 2 chain)
- CPNE7 (copine 7)
- CRYAB (crystallin alpha B)
- CRYBG2 (crystallin beta-gamma domain containing 2)
- CSF2RA (colony stimulating factor 2 receptor subunit alpha)
- CST4 (cystatin S)
- CYP19A1 (cytochrome P450 family 19 subfamily A member 1)
- CYP2C9 (cytochrome P450 family 2 subfamily C member 9)
- DMPK (DM1 protein kinase)
- DOK2 (docking protein 2)
- EGR1 (early growth response 1)
- EHMT1 (euchromatic histone lysine methyltransferase 1)
- EML2 (EMAP like 2)
- ENO3 (enolase 3)
- EREG (epiregulin)
- EZH1 (enhancer of zeste 1 polycomb repressive complex 2 subunit)
- FASLG (Fas ligand)
- FCGR2B (Fc gamma receptor IIb)
- FOS (Fos proto-oncogene, AP-1 transcription factor subunit)
- FOSL2 (FOS like 2, AP-1 transcription factor subunit)
- GGT1 (gamma-glutamyltransferase 1)
- GPR17 (G protein-coupled receptor 17)
- GRIK5 (glutamate ionotropic receptor kainate type subunit 5)
- GRM1 (glutamate metabotropic receptor 1)
- HLCS (holocarboxylase synthetase)
- HMOX1 (heme oxygenase 1)
- HSPA6 (heat shock protein family A (Hsp70) member 6)
- HTR7 (5-hydroxytryptamine receptor 7)
- IL36A (interleukin 36 alpha)
- IRF4 (interferon regulatory factor 4)
- KCNA3 (potassium voltage-gated channel subfamily A member 3)
- KCNAB1 (potassium voltage-gated channel subfamily A regulatory beta subunit 1)
- KCNQ2 (potassium voltage-gated channel subfamily Q member 2)
- KCTD17 (potassium channel tetramerization domain containing 17)
- KHDRBS1 (KH RNA binding domain containing, signal transduction associated 1)
- KRT34 (keratin 34)
- LBP (lipopolysaccharide binding protein)
- LDAH (lipid droplet associated hydrolase)
- LY9 (lymphocyte antigen 9)
- MBD2 (methyl-CpG binding domain protein 2)
- MINK1 (misshapen like kinase 1)
- MLLT10 (MLLT10 histone lysine methyltransferase DOT1L cofactor)
- MRPL41 (mitochondrial ribosomal protein L41)
- MTRF1L (mitochondrial translation release factor 1 like)
- NOTCH4 (notch receptor 4)
- NR1I3 (nuclear receptor subfamily 1 group I member 3)
- NRP2 (neuropilin 2)
- PARP3 (poly(ADP-ribose) polymerase family member 3)
- PDE4D (phosphodiesterase 4D)
- PHAF1 (phagophore assembly factor 1)
- PHF1 (PHD finger protein 1)
- PTPRT (protein tyrosine phosphatase receptor type T)
- PYHIN1 (pyrin and HIN domain family member 1)
- RTCA (RNA 3'-terminal phosphate cyclase)
- SH2D1A (SH2 domain containing 1A)
- SIGLEC6 (sialic acid binding Ig like lectin 6)
- SLC7A11 (solute carrier family 7 member 11)
- SMAD6 (SMAD family member 6)
- SOCS3 (suppressor of cytokine signaling 3)
- SPACA9 (sperm acrosome associated 9)
- SRF (serum response factor)
- SRRT (serrate, RNA effector molecule)
- ST6GALNAC5 (ST6 N-acetylgalactosaminide alpha-2,6-sialyltransferase 5)
- SYNGR4 (synaptogyrin 4)
- TACR1 (tachykinin receptor 1)
- TBX2 (T-box transcription factor 2)
- TFR2 (transferrin receptor 2)
- TNFRSF17 (TNF receptor superfamily member 17)
- TNFRSF9 (TNF receptor superfamily member 9)
- TNFSF10 (TNF superfamily member 10)
- TP53I11 (tumor protein p53 inducible protein 11)
- TTLL3 (tubulin tyrosine ligase like 3)
- UTS2 (urotensin 2)
- WNT16 (Wnt family member 16)
- XRCC6 (X-ray repair cross complementing 6)
- ZC2HC1C (zinc finger C2HC-type containing 1C)
- ZFP64 (ZFP64 zinc finger protein)
- ZNF224 (zinc finger protein 224)

Decreased expression (99):
MATN3, NLE1, FAAP24, POU3F2, H1-3, PALMD, PPM1H, SLITRK5, CNNM4, AMT, MTNAP1, ARHGEF16, ZNF702P, ARL15, PCDH17, ZBTB48, FANCF, SLC35C1, SCARA3, FBXL15, SNHG3, IL11RA, ALDH2, TTC23, ZNF350,
CCDC71, RWDD2A, MCMBP, VPS39, SARS2, USB1, OCEL1, NALF1, ARSJ, MFHAS1, NT5DC3, ZNF93, KIAA1549L, OSMR, BMP15, PLEKHO1, CTSK, FBXL6, TRDMT1, C1R, DMTN, PDE8B, MGAT4A, MRNIP, TAF15,
IFIT1, ARHGEF28, FGD1, EFNA3, TENM4, FUT1, TFAP4, PLD3, FKBP1B, BET1L, C1QTNF1, ZXDC, COBL, ITK, LMNB2, KIAA0513, GAN, RGL1, FBXL7, MTMR12, IFI35, DHRS11, CEP112, PARP16, GRTP1,
GRAMD4, CHM, EXOC6B, TINAGL1, TUBA4B, ABHD8, DEPTOR, MVP, ZNF286A, TANC2, TUBA3C, IFT81, CLGN, CBX4, ISYNA1, CSF1R, STX17, IGFLR1, CCP110, FKBP10, AXIN1, ZNF74, NKX3-2, CORO2A

Gene list: ebselen-5778
